ZSCAN22
Homo sapiens, CM4AI KOLF21J CRISPRi Gene Perturbation Atlas, Harmonizome

Up-regulated genes (201):
ABCB11, ABCG5, ABTB1, ACADL, ADH7, AIFM3, ALOX15, ANXA10, ANXA11, APOC2, ASB11, ASB5, BEST3, C16orf86, C17orf113, C3AR1, C8orf90, C9, CALHM1, CAMK2A, CAPRIN1, CCIN, CD22, CD28, CEBPE,
CHD8, CHST5, CHTF18, CINP, CLDN16, CLEC3A, CLEC7A, CNFN, CNTF, COL2A1, COXFA4L3, CPA4, CRYGN, CTAG2, CXCR2, CXorf58, CYP17A1, CYP2C19, DAO, DCBLD1, DDX4, DIRAS2, DLK2, DMRT1, DNAAF1,
DSPP, EPM2A, ERICH3, EXOC3L1, EXOC3L4, FABP3, FAM90A26, FBXO39, FMO3, FMR1NB, FOXI2, FOXQ1, GAGE10, GALM, GALNT9, GALNTL5, GBP6, GCNT3, GIPC3, GOLGA8K, GRAPL, GSTA1, GSTT2, GUCA1B, GUCA1C,
GUCY1A1, GUCY2D, GXYLT1, H1-6, HAS3, HIF1AN, HNRNPUL2, HORMAD1, HPGDS, IFT88, INF2, IRF5, KCNJ15, KLHDC1, LMOD3, LNPK, LOC122319696, LOC124906010, LRIT3, LRRC25, LVRN, MEIS1, MEP1A, METRNL, MROH6,
MSMP, MYF6, MYH6, NAPSA, NDST1, NEUROD4, NGB, NLRP6, NPHS2, NPIPB7, NXPH4, OLFM1, OLR1, OR13H1, OR2A2, OSGIN1, OXER1, OXT, PCDHGA7, PCDHGB4, PFN4, PI16, PLA2G3, PLB1, POU3F1,
PPP1R1A, PPP1R3G, PRH2, PRICKLE4, PRR29, PRSS38, PTPN7, QRFP, RAB15, RAB40A, RARRES2, RBP4, RGCC, RHCG, RLN1, ROBO4, S100B, SCN2B, SERPINB8, SHB, SHOX2, SIGLECL1, SLC16A11, SLC22A11, SLC38A8,
SMCO3, SMIM43, SMIM5, SNTN, SPATA31C2, SPATA31H1, SPATA46, SPEG, SPG21, SRD5A2, SRGAP1, STEAP3, STRIT1, SYNPO, SYTL4, TAL2, TBATA, TBPL2, TCEA3, TECTB, TFAP2B, TFEC, TGM1, TMEM150B, TMEM184A,
TMEM232, TMOD4, TMPRSS12, TNFAIP3, TNFRSF9, TNR, TOX4, TPBGL, TRAF3IP3, TSPAN1, TSPAN32, TUBD1, UBE2S, UBXN10, UTS2B, VIT, WNT2, XDH, XKR8, ZFP41, ZFYVE27, ZIM2, ZNF292, ZNF662, ZNF672,
ZSCAN5B
